Organism: Homo sapiens
Source: Harmonizome dataset Carcinogenome Chemical Perturbation Carcinogenicity Signatures
Set type: small molecule perturbation
Association: gene-small molecule perturbation associations by differential expression of gene following small molecule perturbation
Measurement: gene expression by L1000 assay

Increased expression (41):
- PPARG (peroxisome proliferator activated receptor gamma)
- CSK (C-terminal Src kinase)
- GPATCH8 (G-patch domain containing 8)
- ABCC5 (ATP binding cassette subfamily C member 5)
- ANO1 (anoctamin 1)
- ABHD4 (abhydrolase domain containing 4, N-acyl phospholipase B)
- TIMM17B (translocase of inner mitochondrial membrane 17B)
- INPP4B (inositol polyphosphate-4-phosphatase type II B)
- NFATC4 (nuclear factor of activated T cells 4)
- UGDH (UDP-glucose 6-dehydrogenase)
- MYLK (myosin light chain kinase)
- UBQLN2 (ubiquilin 2)
- GPER1 (G protein-coupled estrogen receptor 1)
- PRR15L (proline rich 15 like)
- PCK2 (phosphoenolpyruvate carboxykinase 2, mitochondrial)
- GSTZ1 (glutathione S-transferase zeta 1)
- KCNK1 (potassium two pore domain channel subfamily K member 1)
- HERC6 (HECT and RLD domain containing E3 ubiquitin protein ligase family member 6)
- TXNRD1 (thioredoxin reductase 1)
- MVP (major vault protein)
- NOSIP (nitric oxide synthase interacting protein)
- LYN (LYN proto-oncogene, Src family tyrosine kinase)
- TRIB3 (tribbles pseudokinase 3)
- NUDT9 (nudix hydrolase 9)
- E2F2 (E2F transcription factor 2)
- NOTCH1 (notch receptor 1)
- PLSCR3 (phospholipid scramblase 3)
- LPAR2 (lysophosphatidic acid receptor 2)
- CEBPD (CCAAT enhancer binding protein delta)
- STX4 (syntaxin 4)
- MTHFD2 (methylenetetrahydrofolate dehydrogenase (NADP+ dependent) 2, methenyltetrahydrofolate cyclohydrolase)
- EZH2 (enhancer of zeste 2 polycomb repressive complex 2 subunit)
- IKBKE (inhibitor of nuclear factor kappa B kinase subunit epsilon)
- DNAJB2 (DnaJ heat shock protein family (Hsp40) member B2)
- PYCR1 (pyrroline-5-carboxylate reductase 1)
- CLPX (caseinolytic mitochondrial matrix peptidase chaperone subunit X)
- ZFP36 (ZFP36 zinc finger CCCH-type)
- INPP1 (inositol polyphosphate-1-phosphatase)
- IMPDH1 (inosine monophosphate dehydrogenase 1)
- LSR (lipolysis stimulated lipoprotein receptor)
- PPFIBP2 (PPFIB scaffold protein 2)

Decreased expression (39):
ADI1, TCTN1, CCNB2, GNAS, PECR, EGF, AURKB, NGRN, RPS4Y1, HMGCS1, CDC20, PLK1, PCNA, HSD17B11, PSRC1, CASP7, CASP3, MELK, ALDOC, HAT1, GNA11, ISOC1, LBR, TLE1, TCERG1,
COPS7A, PGAM4, MYL9, RPS5, FBXL12, GLRB, CNDP2, HERPUD1, CTNND1, MLF1, LOC112694756, SMC4, BNIP3L, FBXO5

Gene set: CRCGN012_HEPG2_24H:P01
3,3',5,5'-tetrabromobisphenol a 40.0 um perturbation at 24 h in HEPG2 (Carcinogenome)
